Set: BRD-K82484347_GSK-J2_A549_24_h_3.33_um
Species: Homo sapiens
Database: Harmonizome dataset LINCS L1000 CMAP Signatures of Differentially Expressed Genes for Small Molecules
Set type: small molecule perturbation
Association: gene-small molecule associations by differential expression of gene following small molecule perturbation
Measurement: gene expression by L1000 assay

Increased expression (12):
CSGALNACT1, RBMS1, PEG3, SCGB2A1, SLC2A3, NOSIP, SLC11A2, LGALS8, CD44, IL32, 1060P11.3, CYP4B1

Decreased expression (12):
CTTN, CXCL14, SDC1, TIMP3, CA2, GJA1, CXCL13, ETS2, ALOX5, TBC1D8, SPRR1A, EREG
